Gene set: GSE76425_0_v_5_lenalidomide_human
Species: Homo sapiens
Database: Harmonizome dataset RummaGEO Drug Perturbation Signatures
Description: bmpc mm n/ normal plasma cells disease state bone marrow vs mm pd 0332991 + lenalidomide multiple myeloma cells disease state patients bone marrow (RummaGEO, )
Study: GSE76425
Link: https://rummageo.com/term-search?q=GSE76425
Set type: drug perturbation
Association: gene-drug perturbation associations by differential expression of gene following drug perturbation
Measurement: gene expression by RNA-seq

Increased expression (1309):
HSPA13, FOXE1, ACTBL2, CALHM5, SSTR5, LRRC49, PHLDA2, LOXL2, SND1, LARP6, EDN1, JPH1, ASPH, PARD3B, ATIC, TBX2, STK36, NOC3L, GSTO1, NUDCD1, TEAD4, PITPNB, PTPRN, CDC42EP1, HES7,
MPP4, CLOCK, ZNF462, NKRF, NDUFA8, TMEM184B, PSG4, ATP8B1, LRP6, AMOTL1, SPRED2, MRPL50, ANTXR2, ZIC5, IL36B, PM20D1, SYDE1, TAX1BP3, TENM3, IL11, RASSF8, TSLIG3A, CDC42BPB, HDAC9, TTI1,
GJA3, UTP14A, GLT8D2, SRGAP1, TLCD5, KIFBP, SHC1, OTX1, TOMM70, SPRY4, GPR63, VEGFA, PAPSS2, CLBA1, AP1AR, FST, VDAC1, LSG1, TWSG1, TTC23, FLRT2, SMAGP, OTUD7B, MOCS3, DNAJB11,
KCNK15, PLXNA1, C1QL1, AMTN, DNAJA3, CNN3, PTPRK, SHOX2, TARS1, HYCC1, PABPC4L, PODXL, TJP1, RIPPLY2, UGDH, LAMA1, HOXC13, EHD2, SHC3, LCE1E, CD151, BMPR1B, HSPA5, GOLGB1, RAB23,
MTRR, PRKG1, KCNQ3, GLMN, ANXA10, TRIM2, TMEM38B, ALCAM, SERPINB4, SLC35G2, ETV4, NCOA3, CYP27B1, CD2BP2, AHSA1, IVL, SPINDOC, CPED1, FGF5, FGD1, NCKAP1, NLGN2, NPHP1, COL5A3, GOT2,
ARSK, CAV1, CNIH3, DHRS2, TMEM171, DSEL, KHDC1, APCDD1L, HOXC6, SIPA1L3, HSPA4L, KIF21A, TM9SF4, WDR19, SH3PXD2A, PSG7, ALKBH1, RPGRIP1L, MOCOS, PERM1, SEPTIN10, SLC6A17, SERPINB7, SATB2, HOXB9,
STC2, ITPR3, LCE7A, ARL14EP, HSPA9, TBL2, PSMB5, ASAH2B, STC1, NMD3, CYP51A1, EFNA5, FAM171B, CCT8, PDXDC1, ZSWIM3, FGF12, LPAR3, RYR2, NGF, PHLDA3, TCEAL9, GDNF, CPEB1, ELL2,
EN2, SLC38A7, PDCD11, CEP170, SYNGAP1, TTL, GLI3, FASTKD2, EIF2S2, BCL9, PFN2, SLTM, CHPF, RIMOC1, MAP1B, PDZRN3, PPFIBP1, GOLGA2, PCDH7, AP3D1, EIF2S1, LRP12, SLC41A1, PTPN14, SYT7,
KIF3B, PRKAA2, COLEC10, KDELR1, EYA4, SETBP1, CFAP58, ABL2, ANTXR1, SERINC2, THAP6, P3H3, RNF25, OAF, RGS20, PSMC4, TM2D2, SHB, UMPS, CAVIN1, WNK4, RCN1, IRX3, COASY, LAMC2,
BCAT1, SLC39A6, CDC26, PPP3CA, DYNC1LI2, GLI2, IL12A, AADAT, POPDC1, CDK14, CYCS, IL1B, SGCB, SERPINE1, SNX25, RND3, KDSR, SPOCK1, BLZF1, RAPH1, BRMS1L, MYH16, BAG3, MYCBP2, DNAJC10,
CHCHD4, DHDDS, DAD1, CDK5R2, CLDN11, KCNK4, CDH2, AHI1, ZFR2, PNPLA3, ALPK2, FERMT2, VGF, SGCE, CPNE7, MRRF, CNIH1, ESM1, OSMR, EPRS1, FAM180A, ZBTB41, BAIAP2L1, MYO10, AGRN,
GNG11, AARS1, ZCCHC7, MYO1E, MRPS2, E2F6, EBNA1BP2, ARMC9, THY1, TGFBR3L, ETV5, LTAP1, USP53, VEPH1, ENTPD4, MKX, CCDC80, BAG2, PALS1, UQCC1, NKX2-4, PLEKHN1, TFAP2C, IGF2BP3, MRPL3,
PSG2, SPESP1, GPRC5A, PARD3, COL5A1, TNNT1, GPR135, AK4, FAF2, PLCD3, IFT46, ATP2A2, DAB2IP, C3, SPATS2L, PGM3, UCK2, TBX18, SSR3, FBXO28, NAGS, NBEA, KCNG1, UBQLN4, CEP15,
IPO7, MMP12, LIF, RAB3GAP2, PHF21B, BDKRB1, CFAP69, ADAMTS5, CTTNBP2NL, LRATD1, HOXD8, ITPRIPL2, PAPPA2, USP13, PSMD5, AHRR, MNAT1, PELO, NKX6-1, ADAMTS6, FBN2, FDX2, DYNC2H1, NOMO1, PLPPR5,
JAM2, SLC39A7, UTP25, RAPGEF4, TYRO3, RXYLT1, ZNF35, HSPE1, NRIP3, ROBO1, MYPN, TFB2M, QSOX1, TOMM34, BEX2, TECTA, CRIM1, ARHGAP39, LGALS3BP, RAB3B, ADGRF4, PRRX1, SIM2, ARHGAP18, MOSMO,
ZYG11A, CREB3L1, KRTAP2-3, LMBR1, COL27A1, SRP54, CMSS1, AHCTF1, MT2A, PSMD2, KCTD4, RCN3, FKBP10, KRTAP1-5, SHANK1, NEK11, MFAP1, GLB1L2, ASPHD1, WWTR1, COL12A1, SEZ6L2, GATC, TFPI2, MMP2,
ARHGEF10, NF1, PTRH2, MBTPS2, SHBG, XPC, GREB1L, HAS2, COL6A1, SBSN, SOAT1, WDR36, CDH13, CRK, EIF6, ARNT2, CLDND1, NME2, NT5E, ZNF697, DNER, CAMSAP2, SLC38A2, SLC30A3, DPP9,
MTHFD2, NBEAL1, SEPTIN11, TEAD1, PLS3, SPTAN1, TPM2, SIX1, DCBLD2, TMEM200A, PHLDB1, SCG5, VEZT, LRP11, CSRNP2, NHEJ1, C14orf132, SMCP, C19orf53, VAC14, MORF4L2, SRPRB, ACO1, DISP3, ERGIC2,
COL4A2, WWC1, SNAI2, TRAM2, ZNF804A, SYNJ2BP, YARS1, ABCC9, SACK1G, CHRNA5, CAMK2N2, BCAR3, GREB1, MEAK7, AEN, TACC2, CUL7, BCAR1, BICD1, FJX1, CACNA2D1, GALNT15, TXN2, HOXC10, FAM237B,
MANBAL, ZSCAN20, ZIC2, SETD7, S100A13, NEK7, SLC17A5, SRPX, RERGL, ZNF112, KPRP, AHNAK2, TMEM200B, LRRC15, ZFP64, IL24, ZNFX1, ANK2, SP5, C14orf39, NABP1, CCDC74A, HOMER1, TRIM47, EHBP1,
RAET1E, FMNL2, LOXL1, SERPINH1, VDAC2, ACBD3, PSMB7, SOX13, PDE8A, TEAD2, TRIM32, PREPL, AFF4, TMEM208, LHX2, CHIC1, ENPP1, BNC1, SH3PXD2B, RASAL2, DPYSL3, EVC, DCUN1D3, PTPRH, GPC1,
DUSP14, SEMA4F, SPOCD1, SLC4A2, TIMM44, PSMD11, INTU, GPX8, AACS, CRYBG3, FOXD1, GLS2, SLC25A19, GADD45A, CLDN12, HOXD4, PALM2AKAP2, ATP13A3, SLC66A1, C1orf53, LCE3D, MSANTD4, METTL8, DLGAP4, DPF1,
TNIP3, VXN, LYPD6, TBX15, ASPNAT, NAV1, IL36RN, CNNM1, HOXC11, LRIG3, EPAS1, SLC25A43, UCN2, MYOCD, RDH11, PHLDB2, STEAP1, KIRREL1, PIK3C2A, FOXF1, DST, SEC24A, TRIP6, WLS, RABEPK,
CORO1C, CYB561, CTIF, TCEAL4, B4GALNT1, LBX2, LRIF1, APBB2, TPD52L2, DNAJC24, ITGA2, SDC4, IRX4, WT1, ZFYVE9, DNAH11, RPS27L, ASCC3, MYBBP1A, NEDD4L, TWF1, SURF4, PACSIN3, TEX10, TSPAN12,
CFAP97, IGF2BP1, FSD1, LOC102724560, L1CAM, POLR1G, ZNF425, AFAP1, POU3F3, KCNK2, IDH3A, KHDC4, IGFN1, CTHRC1, SCN8A, PARD6G, STXBP6, NTMT1, SMIM13, ZDHHC9, PON2, CDC37, HSP90AA1, VAPB, PRDX1,
THSD4, ATN1, TRPC4, RINT1, PERP, GATA4, YAE1, DLG1, SUSD5, KPNA4, SPRR2D, DYNC1H1, CSRP2, BLCAP, MALL, HECW2, PMM2, DLX1, SH3BP4, KLHL5, DCTD, MLF1, EPHA5, GRM8, TMEM182,
EIF4A2, ARMCX2, MEIS2, PPP4R4, UBA5, DZIP1, P3H4, CDKN2A, QSER1, HSPA4, AOX1, RHOC, ZNF232, COPS8, AMOTL2, MARCHF4, SLC25A23, TPM4, TNPO1, TRNP1, PCDH10, LRRC8E, PIERCE1, ERC2, FAT1,
NPC1, CELSR3, FDCSP, PLPP2, CLIC4, TRAM1L1, HTR7, ANKRD30B, DRD5, SLC35B4, MSANTD3-TMEFF1, SMAD5, MAB21L1, KIFC3, NOVA1, POLR3A, EN1, FOSL1, ANKRD1, PEA15, CCDC86, GMNN, FLNC, NEDD4, FAM167A,
XDH, ZNF260, LY6K, PSG9, GJA1, STARD13, EVA1A, MMACHC, RTN2, LTBP4, SH3RF1, CCBE1, PHLDA1, GPAT2, MCFD2, NOL6, INPP5F, PDE4DIP, C1QL4, PIP5K1A, FAM114A1, BMP2, ZBTB38, RAB22A, ZNF827,
IQCB1, GPR39, OPCML, MSX1, PRRC2C, PTPRF, TGFB2, SLC25A12, ITGA3, PRKCI, CCT3, RPP25, KPNB1, SCRN1, TRPC1, ZNF79, MMP1, ZSCAN23, TNNC1, INHBA, MAPKAP1, RABGAP1, MPP2, XIAP, GOLT1A,
CDH24, HOXB13, ZNF283, RGMB, UST, ARHGAP29, GNG12, GATA6, MCTS2, MTX3, FNDC3A, APTX, NAA50, MRPL17, IRX5, SNX7, ADAMTS12, CSPG4, MFSD2A, LURAP1L, HOXB7, TACR2, MGAT5B, CBARP, TNFAIP1,
TRIM36, MPZL1, SLC33A1, XPNPEP3, NCDN, NGEF, MOCS2, EGFR, GNG13, DNAL1, FGF13, HSPD1, ANXA5, SOCS5, ZNF473, BMPER, TMEM132A, AK8, ADGRB1, BAIAP2L2, CAMK2N1, LMCD1, NAB1, TM4SF1, GRWD1,
HSF2BP, NLRP10, NUDT11, UACA, COA7, FBXO17, EPOP, PYDC1, ETV1, ECPAS, ZNF215, COL7A1, COL5A2, LIMS1, ARSJ, OGFOD1, TMEM185B, VEGFC, TUFT1, STXBP1, PTPRR, GIPC1, SEC23A, MICA, SOX9,
BET1, ZC2HC1A, TPBG, LAMC1, PSG5, NPAS2, IL22RA1, COL6A2, SLC10A6, PALB2, FER1L6, CEP170B, TMEM39A, NRG1, TMED2, TDO2, DESI2, RIOK2, RDH10, RWDD2B, TUBB3, HS3ST3A1, ZFHX4, VAX2, GOLT1B,
SIX4, CC2D2A, TTC4, TM9SF1, TRUB2, PSPH, SQSTM1, IARS1, CD109, HOXD9, EXOSC2, ARHGEF28, GPRIN1, ENDOU, CYB5B, NDUFAF4, POPDC3, CNKSR3, ZNF426, TWIST1, LAMC3, ANPEP, FGF1, ADAMTS1, HMGXB3,
IPO4, NTM, LRRIQ1, CDH4, TMEM51, PKP3, SMURF2, RHBDF1, PSAT1, ADAM21, PARVA, ASH1L, F3, CASKIN2, HSPB8, ONECUT1, FZD7, UBA6, SPAG9, PRSS12, PROCR, C8orf48, FUBP3, NAV2, PTPN13,
CSTF1, TMEM263, MSANTD3, EIF5A2, TOMM5, LUZP4, C1QTNF8, PRELID3A, TMEM237, LHFPL3, TEAD3, YWHAG, ZFP37, MMP3, RPE, ACKR3, MEIS3, AJUBA, PLAT, USO1, FBLN5, CD276, TACR1, FRMD6, SLC51B,
GFPT2, HSD17B14, ANKS6, HM13, PDLIM4, ALG3, DNAJA1, NETO2, C1orf122, BOK, MAST2, RAB34, MAP3K20, CFL2, AFDN, NQO1, SPARC, TMEM33, ALG2, MSMO1, POLR2D, GPNMB, DNAJB4, BATF3, POLR3G,
TIGD7, DAPK3, EGFL7, OSGIN1, SPIRE1, TFG, NETO1, PAWR, HSPA12A, THBS2, NKX3-1, HOXB6, SNX24, DTNA, WDR12, CAV2, SLC4A11, IKBIP, COPA, TNFSF15, HOXC9, RANBP2, PDCD5, AKT3, IL6ST,
THAP10, SEC61A1, PLPP5, HMGA2, NUFIP2, NCBP2, ALDH1L2, TNFRSF10D, CDR2L, EBF2, LOX, LMAN1, PRPF4, MYO1B, IGFBP6, RPAP1, VASN, SMIM15, GBX2, USP48, SLC16A2, ABI3BP, PRRG1, FRMPD4, FAM161A,
ACSM4, KDELR2, HOXA11, DMKN, RTKN, KRT34, FSCN1, GPR176, TMEM158, AMMECR1L, LAPTM4B, FAM111B, DOCK4, ZNF263, TSR1, YKT6, ELMOD1, RTL8B, KCTD1, ELOVL4, SLCO4A1, SLIT2, INSYN2B, RECQL, ANKRD34A,
SPRED3, TFAP2A, HECTD2, RNF212, ZBTB6, TBC1D23, PSORS1C1, CRMP1, TMTC3, TWIST2, CA12, CTXN1, SIX2, COL16A1, TIMP1, SEC13, TCTN3, ADM, NEMP2, GNG4, DHX34, PDLIM5, TM4SF19, HRNR, CIBAR1,
ZMPSTE24, TIMM9, HAX1, CD320, SWI5, SAMD4A, WWC2, BOD1, SCD5, CTTN, EMP1, S100A2, FOXG1, TBX3, TLCD3A, TANC1, TRMT5, NFE2L1, ZNF532, NIPAL1, KIAA1549L, IQCJ-SCHIP1, FBXL7, MCC, POFUT1,
MELTF, BMPR1A, HOXC5, SERPINE2, HSPH1, UAP1, ELOVL7, NR2F2, EPHA7, FILIP1L, FAM3C, TUBB6, MANF, TTLL7, FMNL3, HOXC8, TEX29, TMEM161A, ZSWIM4, GPATCH2, PAPPA, GNPDA1, CMKLR2, ENTREP2, SPRR2A,
FAM161B, POLR3D, UCHL1, MSL3B, TTC28, NANS, TXLNA, ITGAV, CALD1, STEAP1B, NFASC, LPXN, NPTX2, SLC7A11, ZNF214, KCNH8, EXT1, ELOA, ATG12, TRIO, SERPINB2, MKRN3, F2RL2, GGCX, GUCY1A2,
RHPN2, CNOT12, SYT14, FN1, PGRMC1, NAA25, PPIAP39, ENTR1, SERPINA9, ASB1, TXNRD1, TBC1D12, MFAP2, TRIP10, SPHK1, ANAPC13, PSMD14, CFAP300, AKR1B1, NECTIN3, TNFRSF12A, ALX1, CYB5R2, TMTC1, CXCL3,
NID2, PCGF2, ICAM1, ELFN1, GREM1, FKTN, FSTL1, PIAS3, MMP14, IRS1, ENAH, KDELR3, POMT2, TMEFF2, MANEAL, DHX36, PLEKHG4, RBPMS, SH3D19, KCTD8, PPFIA2, NGRN, FUCA2, KRT33B, ASB5,
RBBP5, EXOC6B, CEND1, TYW3, PPP2R3A, C3orf52, PTPDC1, DDAH1, FMN2, RIMS2, ODR4, RAB11FIP5, SERPINA2, EMP2, SOCS4, FBXO16, CSF3, BMS1, ANO4, NKAIN1, RAB3GAP1, UTP4, DNPEP, MLPH, GTF2IRD1,
TVP23B, COA6, BCL2L2-PABPN1, DNAH5, SLC30A7, ANXA2, SCAMP3, CGB7, NOL8, RBFOX2, EPB41L5, PRNP, ECM1, YAP1, TMEM43, MCIDAS, ADAMTSL5, SLC39A14, NEUROG2, DOCK1, PTPN21, NOLC1, LCE1F, TUSC3, DDR2,
NDUFAF2, LARP4, LCE2A, LAYN, PRDM15, DOCK6, ADAM12, TMEM54, UBFD1, PXDC1, SSC5D, EFL1, SEC22B, MARS1, OSBPL6, STEAP2, PRDM13, MTCL1, SLC6A15, DHCR24, FOXQ1, HNF4G, RARS1, SLC3A2, ADAM9,
HAO1, P4HA2, EML1, CLMP, CSH2, SH2D4A, WNT5A, PANX1, EARS2, ENPP2, SLC35F2, CALU, USP40, PCDHGC3, IMPG1, ISL1, MMP16, SPRN, GNPNAT1, IFI16, CCNO, GLRB, WASL, UTP3, AHCY,
PLOD2, SLC16A1, MYO6, GARS1, RALA, GFPT1, NAV3, HSP90AB1, MMP10, FARP1, PPP1R3C, RAI14, SMTN, NOC2L, COL1A1, TMEM196, RUSC2, PDP2, E2F7, IL13RA2, SOWAHC, CSNK1A1, HDLBP, SNORC, ARFGAP1,
SH2D5, SPRED1, OGDHL, MAP3K9, EMC7, PSG8, MLH3, GULP1, IQCK

Decreased expression (1209):
A4GALT, ABCA13, ABCA2, ABCA8, ABCB10, ABI3, ABO, ABTB1, ABTB3, ACADS, ACAP1, ACHE, ACKR1, ACRBP, ACSL6, ADAMTS10, ADAMTS3, ADD1, ADD2, ADD3, ADGRG3, ADIRF, ADISSP, AGER, AGFG2,
AGO4, AGTPBP1, AGTRAP, AHSP, AIF1, AIF1L, AIFM3, AK7, AKAP7, AKNA, AKR1C3, ALAD, ALAS2, ALDH1A1, ALDH3B1, ALDH4A1, ALDH5A1, ALOX12, ALOX5AP, ALPL, AMT, ANAPC15, ANK1, ANKLE1, ANKRD13D,
ANKRD18A, ANKRD22, ANKRD35, ANKRD44, ANKRD55, ANKRD9, ANO7, ANP32E, ANTXRL, ANXA3, AOAH, APLNR, APOB, APOBEC3A_B, APOBR, APOC1, APOL4, ARF5, ARHGAP19, ARHGAP33, ARHGAP4, ARHGAP45, ARHGAP9, ARHGDIB, ARHGEF1,
ARHGEF37, ARHGEF39, ARL4A, ARL6IP1, ARL6IP4, ARL9, ARMH1, ARRB1, ARRB2, ARRDC2, ARRDC5, ARSD, ART4, ARVCF, ASB9, ASCL2, ASGR2, ASH2L, ATF7IP2, ATG16L2, ATG4D, ATOH8, ATOSB, ATP10A, ATP1B2,
ATP23, ATP5IF1, ATP7B, ATP8B4, AZU1, B3GALNT1, B3GNT8, BCAM, BCL11B, BCL2L15, BLOC1S1, BLVRA, BLVRB, BMP5, BMX, BNIP3L, BPGM, BPI, BSPRY, C11orf21, C16orf54, C19orf38, C1orf162, C1QTNF4, C1QTNF5,
C21orf58, C2orf68, C3orf80, C4orf50, C5AR1, C5AR2, CA1, CA2, CA3, CA4, CABP4, CACNA1H, CALHM6, CALM3, CALN1, CAPN11, CAPZB, CARD9, CARMIL2, CASTOR1, CASZ1, CATSPER1, CCDC175, CCDC28B, CCDC42,
CCL14, CCL28, CCL5, CCNB2, CCND3, CCNDBP1, CCNE1, CCNI, CCNY, CD101, CD160, CD177, CD2, CD24, CD244, CD247, CD248, CD300C, CD300LB, CD300LG, CD302, CD33, CD34, CD36, CD37,
CD3D, CD3E, CD4, CD40LG, CD5, CD6, CD69, CD82, CD8A, CD8B, CD96, CD99, CDA, CDC14A, CDH11, CDH23, CDH5, CDKN2C, CDKN2D, CDKN3, CEACAM4, CEACAM6, CEACAM8, CEBPA, CEBPD,
CEBPE, CELF2, CELF3, CENPA, CES1, CFAP119, CFP, CHL1, CHPT1, CHRDL1, CHST13, CIDEB, CITED4, CLCF1, CLDN10, CLEC11A, CLEC14A, CLEC2L, CLEC4D, CLEC4E, CLEC9A, CLIC3, CLK3, CLSTN1, CLU,
CMIP, CMTM5, CMTM7, CNOT6, CNTFR, COL14A1, COL17A1, COL18A1, COL6A5, COL6A6, CORO1A, CORO2A, CORO7-PAM16, CP, CPA4, CPOX, CPT1A, CPXM1, CR1, CR1L, CRACDL, CREB3L3, CRH, CRISP2, CRISP3,
CRISPLD2, CRLF3, CRPPA, CRTAM, CRYGD, CRYGN, CST7, CSTA, CTDSP1, CTDSPL, CTNNBIP1, CTSD, CTSE, CTSG, CTSW, CXCL10, CXCL12, CXCL14, CXCR1, CYFIP2, CYGB, CYP4F12, CYP4F22, CYP4F3, CYP7B1,
CYSLTR2, CYTL1, CYYR1, DAPK2, DAZAP2, DCAF11, DCAF12, DCK, DCP2, DEF6, DEFA1, DEFA1B, DEFA3, DEFA4, DENND6A, DEPDC1B, DES, DGAT1, DGKA, DGKD, DGKG, DGKK, DGKZ, DHFR, DHRS13,
DHRS3, DLGAP5, DMTN, DNAH10, DNAJA4, DOC2B, DOK2, DPEP2, DPPA4, DTHD1, DTX4, DUSP12, DUSP21, DUT, DYSF, E2F2, E2F8, ECH1, ECRG4, EDAR, EDN3, EEPD1, EFCC1, EFHC2, EFHD1,
EFHD2, EGF, EGFL8, EGR3, EHBP1L1, EIF2AK1, ELANE, ELAPOR1, EMB, EMCN, EMID1, ENGASE, ENTHD1, ENTPD1, EPB41, EPB42, EPCAM, EPHA1, EPHB6, EPN3, EPOR, EREG, ERG, ERMAP, ERP27,
ESPN, EVL, EVPL, EXOC6, F5, FABP4, FADS2, FAM110A, FAM117A, FAM124B, FAM153A, FAM178B, FAM228B, FAM229A, FAM53B, FAM90A24, FASLG, FAXDC2, FBXO7, FBXO9, FCAR, FCER1A, FCGR1A, FCGR3B, FCMR,
FCN1, FCN2, FCRL6, FECH, FES, FFAR3, FGD3, FGD5, FGFBP2, FGFR3, FHDC1, FHIP1B, FKBP1B, FKBP8, FLACC1, FLOT2, FLT4, FMNL1, FMNL1-AS1, FMO3, FN3K, FNBP1, FNDC10, FNDC4, FOLR2,
FOSB, FOXJ1, FOXO4, FOXP1, FOXP3, FPR1, FRAT1, FRAT2, FREM1, FRMD3, FRY, FUT1, FUT4, FUT7, FYB1, FZD9, FZR1, GABARAP, GAS7, GATA1, GATA3, GCA, GCHFR, GCLC, GCLM,
GCNT2, GDF7, GDPD5, GFI1B, GGT5, GGTA1, GIMAP1, GIMAP5, GIMAP7, GJB6, GKN2, GLDN, GLIPR2, GLRX5, GLT1D1, GLUL, GLYAT, GMFG, GMPR, GNA15, GNAI2, GNAQ, GNG2, GNGT2, GNLY,
GOLGA7B, GOLGA8K, GOLGA8M, GP1BA, GP1BB, GP5, GPA33, GPBAR1, GPCPD1, GPIHBP1, GPR141, GPR15, GPR153, GPR18, GPR25, GPR27, GPSM3, GPX1, GRAMD1B, GRAP2, GRK1, GRK2, GRK6, GRTP1, GSDMD,
GSE1, GSN, GYPB, GYPC, GYPE, GZMA, GZMK, GZMM, H2AC14, H2AZ2, H3-3B, HACD4, HAGH, HAL, HAUS4, HBA1, HBA2, HBB, HBD, HBQ1, HCAR3, HCST, HDAC10, HDAC4, HEBP1,
HEBP2, HEMGN, HENMT1, HES6, HHEX, HID1, HLA-DRB1, HMBS, HMGB1, HMGB2, HMGB3, HMGN2, HMGN5, HMMR, HPD, HPGDS, HSD17B11, HSF5, HTRA3, HYAL3, ICOS, ID4, IDH2, IFIT1B, IFNG,
IGF2, IGFBP2, IGFBP7, IGSF9B, IL10RA, IL17RA, IL17RE, IL18, IL18R1, IL18RAP, IL2RB, IL32, IL40, IL4R, IL6ST-DT, IMPA2, INPP5D, INPP5K, IPCEF1, IRAK3, ITGA2B, ITGAM, ITGB2, ITK, ITLN1,
ITPKB, JAKMIP1, JAZF1, KALRN, KBTBD11, KCNA6, KCNAB2, KCNAB3, KCNH2, KCNH3, KCNQ4, KDM7A, KEL, KIF20B, KIFC1, KIR3DL1, KIR3DL2, KLF1, KLF2, KLF3, KLF6, KLHDC3, KLHDC8A, KLHDC8B, KLK1,
KLRB1, KLRC3, KLRC4, KLRD1, KLRF1, KLRG1, KLRK1, KMT5C, KRT1, KRT13, KRT2, KRT73, LAIR1, LAIR2, LANCL3, LBP, LBR, LCE5A, LCK, LCN2, LCNL1, LDB2, LFNG, LGALS3, LGALS4,
LGR6, LHPP, LILRA2, LILRA3, LILRA5, LIM2, LIMD2, LIN7A, LIPN, LMO2, LMTK1, LOXHD1, LPAR6, LPCAT3, LPO, LRCH4, LRIG1, LRMDA, LRP5, LRRC4, LRRC75A, LTB, LTC4S, LTF, LXN,
LY6G6F, LY86, LYL1, LYPD2, LYST, LYVE1, MACROH2A1, MACROH2A2, MAML3, MAOB, MAP2K3, MAP4K1, MAP4K2, MARCHF2, MATK, MAZ, MBOAT2, MCUB, MDFI, MED30, MEGF6, MEOX1, MFHAS1, MFSD2B, MGST3,
MICALL2, MICU2, MIF4GD, MIIP, MINDY4, MKI67, MKRN1, MLC1, MLLT10, MMD, MMEL1, MMP27, MMP28, MMP8, MNDA, MOB1B, MOSPD3, MPC2, MPIG6B, MPO, MPP7, MPST, MRGPRE, MRTFA, MS4A3,
MS4A6A, MSRA, MTARC1, MTSS1, MTURN, MVB12B, MXD3, MXI1, MXRA5, MYB, MYBL2, MYH10, MYL4, MYO15B, MYO1F, MYO1G, MYO7B, MYOM1, MYZAP, NAALADL1, NADSYN1, NATD1, NBEAL2, NCOA4, NCOR2,
NCR1, NCR3, NECTIN1, NEFL, NEURL1, NEURL1B, NFAM1, NFE2, NFIA, NGFR, NHLRC1, NHLRC4, NINJ2, NKAPL, NKG7, NKX6-3, NLRC3, NLRP12, NLRP3, NME4, NME8, NMU, NMUR1, NOL4L, NOTCH3,
NPY, NR4A1, NRGN, NSG1, NT5M, NTSR1, NUDT1, OCM, ODAD4, OLFML2A, OLIG1, OR10Z1, OR2T8, OR2W3, OR6N1, OR6N2, ORM1, ORM2, OSBP2, OSBPL5, OSCAR, OTULINL, P2RY1, P2RY8, PABPC3,
PADI4, PAG1, PALM, PAN3, PAQR9, PARVG, PBX1, PCDH1, PCOLCE2, PCYOX1L, PCYT1B, PDK3, PDZD4, PDZK1IP1, PEAK3, PEAR1, PECR, PEG3, PELI2, PEMT, PF4, PGAP3, PGLYRP1, PHGDH, PHKA2,
PHOSPHO1, PI16, PIGQ, PIGS, PIK3R6, PIKFYVE, PIP4K2A, PITPNC1, PIWIL4, PKDCC, PKLR, PKMYT1, PKN1, PKN3, PLA2G6, PLAAT5, PLAC8, PLB1, PLBD1, PLCB2, PLCH2, PLEK2, PLEKHF2, PLEKHG1, PLEKHG3,
PLIN4, PLK1, PLPP4, PLPPR3, PLXDC1, PLXNA4, PLXND1, PNMA6E, POC1A, PODN, POTEF, PPEF1, PPM1B, PPOX, PPP1CA, PPP1R14A, PPP2R2B, PPP2R5A, PPT2, PRAM1, PRC1, PRDX2, PRELID2, PREX2, PRG2,
PRICKLE1, PRKAR2B, PRKCH, PRKCQ, PRKG2, PRKX, PROC, PROM1, PRR11, PRR29, PRRT4, PRSS21, PRSS57, PRTN3, PSTPIP1, PSTPIP2, PTCRA, PTGDS, PTGER2, PTGER4, PTH2R, PTK7, PTMA, PTPRJ, PTTG2,
PVRIG, PXMP2, PYCARD, PYHIN1, PYROXD2, PZP, QARS1, R3HDM4, RAB11FIP4, RAB19, RAB37, RAB3IL1, RAB44, RAB6B, RAD51C, RAP1A, RAP1GAP2, RASA4B, RASGEF1A, RASGRF2, RASGRP2, RASGRP4, RASL11A, RASSF1, RBBP8NL,
RBM38, RBP7, RBPMS2, RCAN3, REEP4, RETREG1, RFESD, RFLNB, RFPL2, RGCC, RGL4, RGS10, RGS19, RGS6, RHAG, RHCE, RHOF, RHOG, RILPL2, RIN3, RIPOR2, RIPOR3, RNASE2, RNASE3, RNASEH2B,
RNASEH2C, RNF123, RNF130, RNF166, RNF175, RNF182, RNF217, RNPEPL1, ROGDI, ROPN1L, RPIA, RPS6KA1, RSPO1, RSU1, RTN4RL1, RTP5, RUMY2, RXRA, S100A12, S100A8, S100A9, S100P, S1PR5, SAMD3, SCGB3A1,
SCML4, SDK1, SEC14L3, SEC14L4, SELENBP1, SELENOP, SELL, SEMA3F, SEMA4D, SEPTIN1, SEPTIN4, SERPINA1, SERPINB10, SERPINF1, SERPING1, SESN3, SEZ6L, SFRP2, SFXN5, SGSM1, SH2D1A, SH2D1B, SH3BP1, SH3TC2, SHC2,
SHE, SHISA7, SIGIRR, SIGLEC10, SIGLEC14, SIGLEC5, SIGLEC7, SIPA1, SLA2, SLAIN1, SLC14A1, SLC18A2, SLC1A7, SLC22A16, SLC22A23, SLC24A3, SLC24A4, SLC25A21, SLC25A37, SLC25A39, SLC26A8, SLC27A2, SLC28A3, SLC29A2, SLC2A1,
SLC2A14, SLC2A4, SLC34A1, SLC35D3, SLC38A11, SLC43A1, SLC44A2, SLC44A4, SLC4A1, SLC66A2, SLC6A1, SLC75A1, SLC7A10, SLCO1B1, SLFN14, SLPI, SMAP2, SMARCD3, SMIM1, SMIM10, SMIM24, SMIM29, SMIM44, SMIM5, SMOC2,
SNCA, SNED1, SNTB1, SNX22, SOD3, SORBS1, SORL1, SOX6, SOX8, SPARCL1, SPATA13, SPATA6, SPATA9, SPECC1, SPI1, SPINK8, SPMAP2L, SPNS2, SPNS3, SPON2, SPRR2F, SPSB3, SPTA1, SPTB, SPTSSB,
SRGN, SRI, ST6GAL2, ST6GALNAC1, ST6GALNAC3, ST8SIA1, ST8SIA6, STAB2, STAC3, STAT5B, STIMATE-MUSTN1, STK10, STK11, STK32C, STMN3, STMP1, STOM, STRADB, STX10, STX11, STX8, STXBP2, SULT1B1, SUN2, SUSD1,
SVBP, SVOPL, SYNGR1, SYT12, SYTL4, TACC3, TACSTD2, TAFA2, TAGAP, TAL1, TALDO1, TANGO2, TARP, TBC1D10C, TBC1D8, TBX21, TC2N, TCEA3, TCF7, TCN1, TEK, TESC, TESMIN, TESPA1, TET3,
TFDP1, TFDP2, TFF3, TFR2, TGFB1, TGM3, THBS4, THEMIS, THRA, TIGIT, TINAGL1, TKT, TLCD4, TLE2, TLE5, TMC5, TMC6, TMC8, TMEM131L, TMEM132C, TMEM14B, TMEM170B, TMEM179, TMEM71, TMEM86B,
TMEM91, TMIGD2, TMSB4X, TNF, TNFRSF10C, TNFRSF1B, TNFRSF25, TNFSF12, TNNT3, TNS1, TNXB, TOP1MT, TOX4, TP53I11, TP53I13, TPPP3, TPSAB1, TPSD1, TPST2, TRABD, TRAF3IP3, TRAF5, TRAPPC9, TRAT1, TREML1,
TRERF1, TRH, TRHDE, TRIL, TRIM10, TRIM15, TRIM58, TROAP, TSLIG3C, TSPAN14, TSPAN17, TSPAN18, TSPAN2, TSPAN32, TSPO, TSPO2, TSPOAP1, TSTD1, TTC16, TTC32, TTC39C, TTLL2, TTR, TUBA1A, TYMS,
UBAC1, UBASH3A, UBB, UBXN10, UBXN11, UCP2, ULK1, ULK2, UNC13D, UPK3A, UROD, UROS, USP12, USP15, UTF1, UTS2, VAMP2, VAMP5, VASP, VCAM1, VCAN, VCF1, VENTX, VPS26B, VPS28,
VSIG1, VSIG2, VSIR, VSTM1, VWA1, WAS, WBP2, WDR86, WDTC1, WFDC1, WIPF3, XCL2, XG, XK, XPO7, YBX2, YPEL1, YPEL4, ZAP70, ZBTB16, ZDHHC3, ZFP36L2, ZFPM1, ZNF273, ZNF362,
ZNF385A, ZNF395, ZNF483, ZNF492, ZNF493, ZNF695, ZNF730, ZNF831, ZNF850
